Gene set: CRCGN013_HEPG2_24H:A19
Species: Homo sapiens
Database: Harmonizome dataset Carcinogenome Chemical Perturbation Carcinogenicity Signatures
Description: phenformin 39.8 um perturbation at 24 h in HEPG2 (Carcinogenome)
Set type: small molecule perturbation
Association: gene-small molecule perturbation associations by differential expression of gene following small molecule perturbation
Measurement: gene expression by L1000 assay

Increased expression (111):
GSTZ1, TIMP2, CNPY3, INPP1, LRP10, KIFBP, SSBP2, TRIB3, NR1H2, RFNG, MVP, CDPF1, MTHFD2, STK10, NFATC4, UBQLN2, NOTCH1, GNAI1, TXNRD1, NPC1, EGR1, CHN1, BLVRA, SQSTM1, MAPKAPK5,
E2F2, ADO, SHC1, GLRX, BACE2, AARS1, PPARG, LOC102724560, GRB10, DNAJB2, IER3, CTSL, YIPF3, PCK2, MTERF3, RAP1GAP, EIF4EBP1, ZFP36, SUN2, NANOS3, TRIB1, IL4R, DRAP1, POLD4, DSG2,
ATF4, PDGFA, AGL, FEZF2, YARS1, GTPBP2, CLPX, CSNK1E, ACOT9, HAPLN1, RALB, SQOR, SARS1, DPP4, STAP2, FOSL1, PLOD3, HGS, MAPK12, MAPK13, ADAT1, SORBS3, CNTNAP3B, ZNF589, MAST2,
PHKA1, TIAM1, SOX4, JOSD1, CERK, ARID4B, AMPD2, EIF3D, ARHGEF2, MGRN1, UFM1, MACF1, PLS1, MAFF, ATP6V1E1, ELF4, PVR, RAB9A, OPN1MW3, EIF6, HSD3B2, SLC35F2, MARS1, H2AC6, SKIC2,
PLXNB2, WDR13, ABCC4, MAN2A1, CAMTA2, GFPT1, RBM15B, S100A13, TRAF5, SKIC3, OFD1

Decreased expression (130):
TMEM109, LDHD, CDC20, ISOC1, ST6GALNAC2, AURKB, RFC2, UBE2C, MYBL2, MELK, GNAS, CDK1, CCNB2, PLK1, PSRC1, LSM5, CCNA2, PLEKHJ1, HMGCR, TOP2A, NFKBIA, TMEM97, KIF14, HMGCS1, TCTN1,
ZW10, BNIP3L, HSPB1, CASP7, PGAM4, BIRC5, POLE2, ALDOC, BSCL2, ZNF274, YKT6, B4GAT1, PPIC, LSM3, STMN1, POLR1A, LBR, MLEC, C5, ITGB1BP1, RNASE7, MCM10, ASF1B, FANCI, LRIG1,
HMOX1, NUP85, SPAG5, EGF, TP53RK, NUDT1, TBC1D10C, BLCAP, NT5DC2, SUV39H1, DNMT1, SOAT2, FANCG, MIS18A, LSM6, CHEK2, TM7SF2, TMCO1, ABCB6, FEN1, LAGE3, NCAPH, FBXL12, TSEN2, USP1,
DBF4, BLM, PPIH, CCP110, PGRMC1, HAT1, ITGAE, CDC6, SPDEF, INTS3, TLR4, SLC37A4, LAP3, KHK, KIFC1, SLC66A2, GTF2A2, RECQL4, UBE3B, DDB2, DAG1, SS18L2, NUP107, TTK, RFC5,
TMEM176A, NDUFA3, GINS2, DDX3Y, TEX10, PIK3R4, SLC29A2, CACNA2D3, NCAPG2, CENPA, TK1, PLAAT4, GDPD5, CDCA3, ASRGL1, VRK1, DHCR7, FIRRM, PSMG1, SPDL1, SNRPF, ACO1, MAD2L1, INTS5, TPX2,
ATP5MF, CHRNB1, CHEK1, PCNA, CCNF
